Organism: Homo sapiens
Source: Harmonizome dataset LINCS L1000 CMAP CRISPR Knockout Consensus Signatures
Set type: gene perturbation
Association: gene-gene associations by differential expression of gene A following perturbation of gene B
Measurement: gene expression by L1000 assay

Increased expression (248):
CXCL13, COG7, BAMBI, KYNU, RRAGA, TNFSF10, IFI27, PRKCA, GNAS, TIMM22, HSPB1, PRAME, NEBL, TXLNA, DNAJB2, RELB, JUNB, SIK1, GBP2, BASP1, KRT81, WSB2, TNFAIP3, FOSB, TRIM16,
HEY1, TGFBI, ALOX5AP, COPS7A, WFDC1, HSPH1, TM4SF1, TSC22D1, PFKP, DRC9, SAT1, PRSS21, FOSL2, CXCL8, CXCL1, LBH, BCL2A1, RCAN1, AKR1B10, ATF3, FAIM, KRT13, KRT17, SCGB1A1, AQP3,
CCL20, CST7, TNFRSF9, ADM, MAGEA3, KRT7, COL7A1, HSPA1A, PCOLCE2, CXCL5, JMJD6, LOXL2, HSP90AA1, PPP1R15A, NAB1, KRT5, GDI2, AIM2, TOX, SLC5A6, CCN2, REEP5, NEDD9, TBX3, LITAF,
PSCA, ROBO1, FOXF2, FOSL1, GPRC5A, XPO7, IFRD1, GZMA, CD69, FCGBP, SMAD3, AKR1C2, MSMB, DNAJA1, LXN, HMOX1, GPM6B, ALCAM, FEM1C, KLRK1, KDM3A, MMP7, SELE, VGLL4, CD59,
RPN2, SLC39A14, KCNN4, RRAGD, MXRA7, SLC14A1, SPOCK1, CX3CL1, VCL, LGALS3BP, CSGALNACT1, SLC22A4, UPK1B, AKT3, ATP6V1E1, ABCG1, IFNG, ATP6V1D, IFI44L, ZIC1, RHOB, TRIB2, ATP6AP1, NRN1, TNFRSF12A,
SPATA20, POPDC3, KLHL24, IDO1, DNAJB1, POLR3D, DSP, H2BC12, GPI, EGR1, HOMER1, DEPP1, TRIP6, DUSP2, AKR1C3, SLC2A1, ANTXR1, KCNJ16, S100P, ATP9A, LGALS13, GOLGB1, CDKN1A, ID3, P4HA2,
PTGER4, MICAL2, SOX9, NR4A3, MAFF, SGPL1, RIN2, SPTBN1, GCLC, NEU1, TNFAIP1, TAPBP, JAG1, GARRE1, ISG20, RGS1, GABARAPL1, CDC42SE1, PARP12, GSAP, RAI14, DCUN1D4, NKG7, MACF1, TFDP2,
CTSB, HACD1, ECM1, TRIM29, MMP12, LAMB3, BPGM, LPP, ELL2, TFPI, H2AC6, ANKRD28, RALB, DCBLD2, AVPI1, BABAM2, H2BC5, SERINC3, TIPARP, PITPNB, ENO2, LAMC2, FMO1, TBX2, PTHLH,
ARAP2, ITPKB, PON2, SIDT1, MARCKSL1, NPAS2, BECN1, LINC00623, TUBB2A, VPS45, MICA, TRAF1, A2M, PHF11, GRAMD2B, YPEL5, SERPINB6, LAMB1, MXI1, COPG1, ACP6, POLDIP2, ABCA1, TRAF3, THBD,
NGRN, LMCD1, TCIM, IKBKE, ADARB1, S100A2, HSPA6, UBASH3A, BTG3, DKK1, WIF1, IFI6, LIMCH1, MVP, ZBTB10, C1S, RIT1, COX6A1, ZNF512B, CCDC88A, CAST, RHOC, P4HA1

Decreased expression (250):
TMSB15A CA2 TFF3 BEX1 ARID4A PRKAR2B CHI3L1 ESR1 ASRGL1 AKAP8 NMU SCGB2A1 PAN2 NUDT9 CDC20 IMPA2 TNNT1 TMT1A PKP2 CLEC11A HOXC6 DEPTOR ACAT2 E2F8 RPS4Y1
RAMP1 SCGB1D2 PRDX2 CXCL14 LSM5 ZFPM2 RAPSN NPM3 CPB1 LY6E SFRP1 FST POLE2 NRGN PLAAT3 SORL1 OIP5 SYBU HOPX SFRP4 SPC25 MAT2A SC5D SYNE3 MICU2
C7 RAB25 EXPH5 MFAP5 HOXB6 PELI1 REC8 MAD2L1 PBK FADS1 NELL2 LAMP5 PTGER3 ESPL1 NTS PLCXD1 IDH2 LGR4 GATM PPA2 HMGB2 HYOU1 HADHA TPPP3 APOA1
DHFR EEF1A2 INSIG1 CTSV GREM1 CDS1 COX7A1 CYP2B6 RBBP8 CTSH EHHADH CACNA2D2 PRKCB ACTC1 LMNB1 PAFAH1B1 DLGAP5 FKBP1B RNF138 TMPO PLK1 HNRNPA3 RESF1 CCP110 PIMREG
PEG3 RBM3 TM7SF2 PCLAF PTPN13 HELLS TECR ZDHHC13 FIS1 FA2H RUFY3 SHMT1 AZGP1 KIF20A CXCL12 CILP H2AX TMPRSS4 TK1 PPL PTP4A3 MYBL2 DDX39A TMEM70 SSBP2
GRB14 KIF18B RRM2 KLK8 NUSAP1 ECT2 SEPTIN10 RMI1 CRIP2 ECHDC3 WTAP PLN FBXO5 SPINK1 TOP2A TPRKB PTPRE THY1 PPP1R1A ATP2A3 LACTB2 PTGIS FGL2 PRC1 NCAPD3
ACSL1 SPTSSA PUDP RSL24D1 ACAD8 TMEM126B H2AC25 ISYNA1 GPR37 RTN3 REV1 KIFC1 DCPH1 SLBP HOXB2 CDKN1B ISOC1 ASF1B SDHD MRPL16 NPTX2 FEN1 NUDT11 RNF130 CDCA4
TFDP1 RETREG1 ITPR3 PDZK1 TAGLN MEIS2 RAD51AP1 MELK SLC3A1 NXN FANCI TCEAL9 ADAP1 TRAPPC2L ARHGAP29 CEACAM5 AURKB DSCC1 TUBGCP3 FLNC MT1E PLAAT4 TNNI1 PTS YKT6
LSR CST3 GULP1 KCNE4 RRS1 IFITM2 DDAH2 RASGRP2 TIMELESS COL4A3 BST2 MYO5C EIF5A FZD2 ACVR1B RAB40B PXDN RACGAP1 WFDC2 REEP1 NETO2 LCN2 PAXIP1 HBD FLRT3
VPS51 HMBS RARRES2 ELANE FBLN2 NR2F6 SCG5 TSPYL5 LRIG1 COX8A RAPGEF5 GET1 CAPN1 SOX17 CDCA3 NDC80 GAS7 CCL19 APOD ST14 PDLIM3 BAD PCMTD2 NEK2 GAMT

Gene list: CD302
CD302 molecule. CD302 is a C-type lectin receptor involved in cell adhesion and migration, as well as endocytosis and phagocytosis (Kato et al., 2007 [PubMed 17947679]).[supplied by OMIM, Aug 2008] (NCBI Entrez Gene Database, 9936)
Link: https://ncbi.nlm.nih.gov/gene/9936
